Killer Cell-Mediated Surveillance Malignancies GSE106078 2
Mus musculus, Enrichr library RNAseq Automatic GEO Signatures Mouse

Study: GSE106078
Set type: genes differentially expressed between conditions of a GEO RNA-seq study

Up-regulated or higher (250):
Psmg2 Rbmxl1 Pwp1 Smyd5 Wdr76 Eno1 Nusap1 Kif2c Rad51 Dtymk Fam162a Shmt1 Poc1a Lsm6 Srsf1 Rnaseh2a Ppil1 Rcc1 Ppid Nifk Eif1ad Prmt1 Dhcr24 Ppp1r14b Actl6a
Mcm4 Phgdh Banf1 Psmd12 H2az1 Pebp1 Bag2 Sephs2 Cdk2ap1 Umps Pola2 Npm1 Mcm3 Uhrf1 Galk1 Adarb2 Rsl1d1 Mrpl34 Spc24 Bcat1 Birc5 Chek1 Tkt Hjurp Uqcr10
Mthfd1 Pa2g4 Pgam1 Ccna2 Enkd1 Bdh1 Nop16 Hells Slc29a1 Eif1a Dut Tomm40 Sigmar1 Dkc1 Nme4 Pola1 Arl6ip4 Wdr12 Ube2c Pold2 Pfkl Apex1 Fen1 Ttk Nup85
Ppa1 Grwd1 Plk4 Nudcd2 Gmnn Ybx1 Nhp2 Kif20a Ide Top2a Prc1 Mthfd2 Cinp Gm13167 Txn1 Mcm10 Tpx2 Ssr2 Mrpl50 Slc19a1 Atp5mc3 Cdc6 Ldha Anp32e Rrp9
Cenpv Gm13394 Gspt1 Ppan Tomm5 Lig1 Kif15 Tufm Tipin Hmga1 Pkm Mif Gtse1 Lyar Cisd1 Aurkb Nop2 Gar1 Trip13 Mcm6 C1qbp Gmps Wdr77 Erhrt-ps Gart
Msh2 Spart Aprt Nolc1 Rad51ap1 Nup93 Oaf Orc1 Ndufc2 Lmnb1 Psmg1 Fignl1 Paics Rpf2 Ruvbl2 Rfc5 Kif11 Idh2 Cks1b Cdc20 Ranbp1 Mad2l1 Cdca3 Ruvbl1 Thyn1
Eif2b1 Ect2 Nsun2 Gapdh Tpi1 Rsl24d1 Utp4 Srm Ppat Pabpc4 Ccnb1 Hmgb2 Ccdc40 Bzw2 Nme1 Ran Stmn1 Eif4a-ps4 Cdc45 Plk1 Cdk4 Ncapg Hmmr E2f8 Mis18bp1
Prelid3b Smc2 Hmga1b Psat1 Atic Nuf2 Tubb5 Pum3 Pgk1 Asf1b Farsb Tyms Prr11 Impa2 Ung E2f6 Mtap Rpn1 Suv39h1 Tfdp1 Nudt5 Ddx56 Wdr46 Cdca5 Sgo1
Rrm2 Prim1 Tmem41a Pus7 Mrpl18 Eno1b Xpot Dctpp1 Chchd4 Prdx1 Noc4l Znrd2 Rrm1 Ezh2 Tk1 Lrwd1 Pclaf Gm7336 Idh3a Ifrd2 Gm9531 Rbbp7 Mrpl51 Eif5a Tmem97
Cdca8 Ckap2l Gm8399 Nop58 Acot7 Mcm2 Eif2s1 Tuba1b Ncaph Mrpl36 Wdr18 Dhfr Mcm5 Trbc1 Pycr2 Cdk1 Cdk6 Ybx3 Snrpa1 Cenph Stc2 Tubg1 Mcm7 Blm Ska3

Down-regulated or lower (250):
Stat2, Chd2, Acox3, Pnrc1, Pbxip1, Zbtb21, Arl4c, Foxp1, Ralgds, Zfp592, Ddit3, Cytip, Cyth1, Arid4b, Tmem63a, Zfp703, Tob1, Parp6, Ralgps2, Rapgef4, Rnf167, Pcf11, Dnase1l3, Gimap3, Fnip1, Gga2,
Plekho2, Mgrn1, Dlgap4, Map3k2, Tmem131l, Slc15a4, Mif4gd, Ifngr2, Stk17b, Cd7, Ripor2, Myof, Zfand3, Rhbdf2, Ppp1r16b, Jmjd1c, Fbxo11, Uvrag, Itpr1, Ubl3, H2-Q7, Myc, Zbtb18, Manea, Irf1,
Gimap6, Sgms1, Zfp318, Nfkbie, Phf1, Fosb, Cd96, Jund, Crem, Mctp2, Pip4p1, Cdkn1b, Hs3st3b1, Foxn3, Dyrk1a, Map3k9, Lemd3, Klf10, Dusp10, Tnfrsf25, Adam9, Ttc28, Ccl5, Sik1, Serinc1,
Nr4a1, Rabgef1, Dmxl1, Ampd3, Notch2, Btg2, Tsc22d3, Tob2, Bach2, Hvcn1, Map4k5, Foxj2, Adrb2, Pik3c2b, Gns, Snx30, Prkcb, Card19, Mgat4a, Bmp2k, Rassf4, Specc1l, Myo1c, Smim14, Mier3,
Hbp1, Zdhhc18, Jak2, Slc35d2, Atp8a1, Plaur, Dgkd, Dusp18, Gm13722, Kbtbd2, Kdm4b, Bsdc1, Nuak2, Tnf, 5031439G07Rik, Trim30a, Ncoa1, Snap29, Kmt5b, Mideas, Susd6, Rybp, Prr7, Mafk, Kdm7a,
Foxo1, Tamalin, Dtx1, Irf2bp2, Chsy1, Vps18, Nek7, Plcl2, Abca3, Gbp9, Malt1, Nrbp1, Cwc25, Mtss1, Cyb561a3, Cd86, Usp12, Cfap43, Ssh1, Osgin1, Tmf1, Smcr8, Tcp11l2, Tmed8, Mtmr3,
Bcl3, Pcnx1, Lrch1, Ifi30, Tiparp, Cd37, Ptp4a3, Zc3h10, Mindy2, Pcmtd1, Fchsd2, Crim1, Hexa, Crebrf, Ifrd1, Tor1aip1, Vezf1, Map3k14, Marf1, Pou6f1, Kansl1, Suco, Sh2b3, Kmt2e, Atosa,
Cables2, Pmaip1, Cacnb1, Sema4b, Phf21a, Bcl6, Plxnc1, Senp7, Ero1b, Sh3pxd2a, Dennd4b, Fgd3, Prkcz, Fos, Taok1, Isg15, Skil, Gpr137b, Tgif1, Plekhm1, Sesn3, Coq8a, AIM1, Dennd4a, Ccser2,
Amigo2, Pde7a, Mcl1, Smurf2, Tcn2, Nfkbia, Mfhas1, Pim1, Plekhb2, Coq10b, Sdc4, Tut4, Ppp3cc, Tsc22d2, Usp38, Nfkbid, Pan3, Birc3, Txndc16, Sgpl1, Arhgef11, Otud1, H2-T13, Crybg3, Brwd1,
Slc38a2, Nr4a3, Pik3r4, Zcchc24, Smurf1, Txnip, Tgif2, Cep120, Irf8, Zc3h12a, Prkce, Cdk19, Tmem64, Tpd52, Tfeb, Glul, Parp4, H2-K1, Klhl18, Trp53inp2, Emp1, Epc2, Uba7, Il21r
